Organism: Homo sapiens
Source: Enrichr library LINCS L1000 Chem Pert Consensus Sigs
Set type: genes differentially expressed after treatment with a drug or compound
Resource: https://maayanlab.cloud/sigcom-lincs/#/Download

Up-regulated or higher (246):
ABLIM1, ACSL3, ACTN1, AHNAK2, ALOX5AP, ANPEP, ANXA6, APOD, APOH, AQP3, ARHGDIB, ARMCX2, ARMCX6, ASPM, ATP1B3, ATP5MC1, AURKA, BIRC5, BTG2, C3, CA12, CBX1, CBX5, CCNA2, CCND1,
CD59, CDC42, CDH1, CDK14, CDKN3, CEACAM1, CHD9, CHGB, CHI3L1, CHI3L2, CHIT1, CHL1, CHST3, CLEC5A, CLIC4, CLTB, CLU, COBL, COCH, COL4A6, COX7A1, CP, CPM, CREB3L2, CRK,
CRYAB, CSRP1, CSTA, CTSH, CXCL5, CYP4B1, DCHS1, DEFB1, DENND2D, DEPDC1, DKK1, DLK1, DLST, DOCK4, DRC9, ECHDC3, EEIG1, ELF5, EN1, ENPP2, EPB41L3, EPHX2, EZR, FABP5, FAIM,
FAM107A, FAM114A1, FGA, FGB, FSCN1, GABRP, GAL, GALNT2, GATA3, GATM, GPM6B, HGD, HMGCS1, HMMR, HNRNPA2B1, HP, INSM1, INTS8, IRAK1, ITPKB, KCNMB1, KCNN4, KIF14, KIF20A, KLK10,
KLK11, KMO, KRT14, KRT15, KRT23, KRT5, KRT7, KRT81, LAMP3, LHFPL2, LITAF, LMNB1, LMO4, LPP, LSM5, LTF, MAOB, MAP7, MARCKS, MATN2, MBD2, MCAM, MGLL, MIA, MMP12,
MMP9, MRPS16, MSMO1, MSRA, MT1F, MT1M, MTUS1, MYH11, MYLK, MYO1E, NAA15, NAB1, NAV2, NBN, NCAN, NDRG1, NEBL, NES, NFASC, NNMT, NOTCH1, NRCAM, NRIP3, NRP1, ORM1,
PAK4, PAX5, PBK, PCDH9, PIR, PLK1, PMP22, PNMA8A, PODXL, PPP1R13B, PRC1, PRKCA, PRPH, PRSS21, PRTN3, PTGDS, PTX3, RAB27A, RAPGEF5, RARRES1, RASL12, RBP4, RDX, REEP5, RFX5,
RGCC, RGS13, RIN2, RNH1, ROPN1B, RSL1D1, RUFY3, S100A11, S100A2, SASH1, SCD, SDC2, SEC62, SERPINA3, SERPINB1, SERPINB2, SERPINB5, SF3B5, SFRP1, SHANK2, SLC26A2, SLC39A8, SLC43A3, SLC7A1, SLPI,
SMTN, SORBS1, SORBS2, SOX10, SPDEF, SPINK1, SPOCK2, ST3GAL6, ST6GAL1, STAC, STEAP3, SUSD6, SYNM, SYT17, TACSTD2, TAF15, TAX1BP3, TBCB, TBL1X, TF, TFRC, TGFBR3, TGM2, THSD7A, TIE1,
TM4SF1, TMEM100, TMEM176A, TMEM176B, TNC, TOX3, TPM4, TPPP3, TRA2B, TRIM29, TRPS1, TSPYL5, TUBA4A, UBE2S, UGDH, USP6NL, VTCN1, WASF2, WFDC1, YME1L1, ZWILCH

Down-regulated or lower (244):
ABHD4, ACAA2, ACAD8, ADAMTS3, ADCY9, ADH5, AGR2, AKR1C3, AKR7A3, AP1S2, APLP2, ARG2, ASPN, ATF4, ATP9A, BACH1, BANK1, BDNF, BIN2, BMP2, BSG, CA11, CASP10, CASP2, CASP8,
CCL20, CCND2, CD300A, CD36, CD55, CD9, CDH11, CDK1, CDKN1C, CEMIP, CFLAR, CHAC1, CHEK1, CHN2, CHST12, CILP, CITED2, CLDN4, CLEC2B, CLIC3, COL10A1, COL11A1, COL3A1, COL5A1, COL5A2,
COMP, CPVL, CTBP2, CTH, CTSA, CXCL14, CXCR4, CYBRD1, CYP1B1, CYP26A1, DAXX, DDIT3, DLX2, DNM3, DUOX2, DUSP6, EIF2AK1, EIF5A, ERGIC3, FAM3C, FAP, FBXO21, FEZ1, FIS1, FOXG1,
FOXN3, FZD5, FZD6, GABARAPL1, GAD1, GADD45B, GAMT, GAPDH, GAS7, GDF15, GJA1, GLO1, GLT8D2, GNA15, GNAI1, GNLY, GOLM1, GPC4, GPR65, GREM1, GSTM3, GULP1, GUSB, GZMA, HBP1,
HERC5, HEXB, HHEX, HLA-A, HLA-B, HLA-C, HMOX1, HNRNPL, HOPX, HOXB6, HSPA1A, HSPA6, HTR2B, IFI44L, IFI6, IFIT1, IFITM1, IFRD2, IGFBP3, IGFBP5, IL6, INHBA, INPP4A, IRS2, ISG15,
ITGAM, JMJD1C, KCNE4, KDM5B, KLF11, KLF4, KRT18, KRT20, LOX, LRRC15, LRRC17, LY6E, LYPD1, MAP1LC3B, MAP3K8, MAPK13, MAT2B, MDK, MEF2C, MFAP2, MFAP5, MINPP1, MKRN1, MMP11, MMP13,
MN1, MOXD1, MSLN, MX2, MXI1, MYBPC2, MYH10, NFATC3, NFE2, NFE2L3, NFKBIA, NKX2-1, NPDC1, NR1D2, NRGN, NRIP1, NUAK1, OASL, OGT, OMD, OSER1, OSR2, PACSIN3, PAK1, PANX1,
PCCB, PDGFC, PDGFRL, PDLIM5, PEX11A, PFKM, PIP5K1B, PLAT, PLD3, PLEKHA5, PPIC, PRDX2, PRKAR2B, PRKCH, PSAT1, PTGIS, PTP4A3, PTPN4, RAB11FIP1, RAMP1, RFC2, RGS4, RHOB, RIPOR2, RORA,
RSAD2, SAT1, SCAND1, SEL1L3, SEMA3C, SERPINE2, SHMT2, SLC16A1, SLC2A3, SLC30A1, SMAD3, SMYD3, SPINT1, SRPK2, ST3GAL5, STT3A, STUB1, TFF1, TGFB1, TGIF1, THBS1, THBS2, TLR4, TMEM106B, TNFSF10,
TNFSF4, TNNC2, TNNT1, TPBG, TPD52L2, TRIB2, TRIB3, TSPAN4, TSPAN7, TXNDC9, TXNIP, VCAM1, VCAN, WASF1, WIPI2, WNT5A, YPEL1, ZFPM2, ZNF217

Gene set: Ebelactone-B
